Organism: Homo sapiens
Source: Harmonizome dataset DeepCoverMOA Drug Mechanisms of Action
Set type: drug perturbation
Association: gene-small molecule associations by differential expression of gene following small molecule perturbation
Measurement: protein expression by mass spectrometry

High expression (100):
- PTK6 (protein tyrosine kinase 6)
- FRMPD3 (FERM and PDZ domain containing 3)
- DNM1 (dynamin 1)
- HYAL2 (hyaluronidase 2)
- SEMA3B (semaphorin 3B)
- TP73 (tumor protein p73)
- ITGAM (integrin subunit alpha M)
- SLX4IP (SLX4 interacting protein)
- AHR (aryl hydrocarbon receptor)
- MICB (MHC class I polypeptide-related sequence B)
- HSP90AB3P (heat shock protein 90 alpha family class B member 3, pseudogene)
- PAXX (PAXX non-homologous end joining factor)
- DPYD (dihydropyrimidine dehydrogenase)
- ATXN7L3B (ataxin 7 like 3B)
- SENP7 (SUMO specific peptidase 7)
- SPATA31D1 (SPATA31 subfamily D member 1)
- SLC25A39 (solute carrier family 25 member 39)
- CDKN1A (cyclin dependent kinase inhibitor 1A)
- SULT1C2 (sulfotransferase family 1C member 2)
- FAN1 (FANCD2 and FANCI associated nuclease 1)
- SSNA1 (SS nuclear autoantigen 1)
- NHP2 (NHP2 ribonucleoprotein)
- KLHL22 (kelch like family member 22)
- GALNT18 (polypeptide N-acetylgalactosaminyltransferase 18)
- ZKSCAN2 (zinc finger with KRAB and SCAN domains 2)
- WWOX (WW domain containing oxidoreductase)
- GJC1 (gap junction protein gamma 1)
- NAIF1 (nuclear apoptosis inducing factor 1)
- BAIAP2 (BAR/IMD domain containing adaptor protein 2)
- PHC1 (polyhomeotic homolog 1)
- ACTBL2 (actin beta like 2)
- CALU (calumenin)
- TBC1D22B (TBC1 domain family member 22B)
- SULF2 (sulfatase 2)
- RYBP (RING1 and YY1 binding protein)
- TMEM160 (transmembrane protein 160)
- ARHGEF26 (Rho guanine nucleotide exchange factor 26)
- BHMT (betaine--homocysteine S-methyltransferase)
- RBIS (ribosomal biogenesis factor)
- SH3BP2 (SH3 domain binding protein 2)
- CRADD (CARD and death domain containing adaptor protein)
- TRAF4 (TNF receptor associated factor 4)
- GALNT4 (polypeptide N-acetylgalactosaminyltransferase 4)
- TP53 (tumor protein p53)
- ARHGAP17 (Rho GTPase activating protein 17)
- PBX2 (PBX homeobox 2)
- NLRC3 (NLR family CARD domain containing 3)
- NFYB (nuclear transcription factor Y subunit beta)
- LIPT2 (lipoyl(octanoyl) transferase 2)
- SFXN5 (sideroflexin 5)
- TPM4 (tropomyosin 4)
- PTTG1IP (PTTG1 interacting protein)
- CCDC150 (coiled-coil domain containing 150)
- UCHL5 (ubiquitin C-terminal hydrolase L5)
- ANKRD44 (ankyrin repeat domain 44)
- NDUFB3 (NADH:ubiquinone oxidoreductase subunit B3)
- KCTD18 (potassium channel tetramerization domain containing 18)
- ZNF729 (zinc finger protein 729)
- PRDM4 (PR/SET domain 4)
- TRIB3 (tribbles pseudokinase 3)
- GGACT (gamma-glutamylamine cyclotransferase)
- NCOR1 (nuclear receptor corepressor 1)
- SMIM12 (small integral membrane protein 12)
- H1-3 (H1.3 linker histone, cluster member)
- DDX60L (DExD/H-box 60 like)
- BBS9 (Bardet-Biedl syndrome 9)
- TMBIM6 (transmembrane BAX inhibitor motif containing 6)
- POLR3H (RNA polymerase III subunit H)
- POLR1H (RNA polymerase I subunit H)
- UNC5B (unc-5 netrin receptor B)
- HIF1A (hypoxia inducible factor 1 subunit alpha)
- PDE7A (phosphodiesterase 7A)
- NR4A2 (nuclear receptor subfamily 4 group A member 2)
- SEMA3C (semaphorin 3C)
- ZDHHC3 (zDHHC palmitoyltransferase 3)
- UPRT (uracil phosphoribosyltransferase homolog)
- MICOS10 (mitochondrial contact site and cristae organizing system subunit 10)
- FBXO31 (F-box protein 31)
- SYTL4 (synaptotagmin like 4)
- TMEM222 (transmembrane protein 222)
- ATP9A (ATPase phospholipid transporting 9A)
- DNAH9 (dynein axonemal heavy chain 9)
- HIVEP2 (HIVEP zinc finger 2)
- MDM2 (MDM2 proto-oncogene)
- WNT10B (Wnt family member 10B)
- CKAP2L (cytoskeleton associated protein 2L)
- RABAC1 (Rab acceptor 1)
- UNC13A (unc-13 homolog A)
- SZRD1 (SUZ RNA binding domain containing 1)
- CABLES2 (Cdk5 and Abl enzyme substrate 2)
- ZNF611 (zinc finger protein 611)
- H3C1 (H3 clustered histone 1)
- ATXN7L3 (ataxin 7 like 3)
- WDR83 (WD repeat domain 83)
- QTMAN (queuosine-tRNA mannosyltransferase)
- ATG2B (autophagy related 2B)
- DDN (dendrin)
- BMP1 (bone morphogenetic protein 1)
- ZNG1A (Zn regulated GTPase metalloprotein activator 1A)
- DPYSL4 (dihydropyrimidinase like 4)

Low expression (99):
SAXO6 GREB1 SAYSD1 DNAH12 ULBP1 CYP1A1 ALPK3 RNF5 PRMT6 CSTF2 MID2 PHYH GTF2IRD1 PLEKHG6 DENND5A ASXL2 PRODH AZGP1 COL6A2 RAMAC H2AC21 ZNF275 LIPH C6orf141 SLC44A1
ZBTB44 KSR1 SUCO OBSL1 TAPBP PLCD1 ATG12 STMN2 JPT1 TRIM23 TPST1 LINS1 RITA1 ICAM5 MSX1 BRK1 PPP1R2 EGR1 FZD7 SPPL2A TMX4 CISD3 HMGCR MAFF TEAD2
VASN RNF166 RPP25 FRA10AC1 DBI KLHL17 SET ACSF2 CBX7 SLC67A1 FSD1L MTMR8 PLSCR1 DET1 PLPP3 TNFRSF21 BRSK2 FURIN FSD1 ZIC2 FUCA1 ZNF516 ZMYND19 CKS1B CYP4F11
OPA3 ZEB1 ZSCAN31 TMEM200A NCBP2 NPHP1 ZNF823 STX1A TNIP2 MEX3C UBL4A UBQLN4 FBXL15 MKRN1 MOSPD3 TLR3 SRA1 TIMP2 MRPL54 ATG4A MLXIPL MT2A FAM107B KIZ

Set: STK746869
Link: https://pubchem.ncbi.nlm.nih.gov/compound/4440858
